Gene list: 3d ROT
Species: Rattus norvegicus
Database: Enrichr library TG GATES 2020
Set type: genes differentially expressed in rat or human cells and tissues after a compound
Resource: https://toxico.nibiohn.go.jp/english/

Genes (63):
- Acot2 (acyl-CoA thioesterase 2)
- Adamts1 (ADAM metallopeptidase with thrombospondin type 1 motif, 1)
- Adgrl4 (adhesion G protein-coupled receptor L4)
- Adgrv1 (adhesion G protein-coupled receptor V1)
- Adipor2 (adiponectin receptor 2)
- Ahsp (alpha hemoglobin stabilizing protein)
- Alas1 (5'-aminolevulinate synthase 1)
- Alas2 (5'-aminolevulinate synthase 2)
- Apoa4 (apolipoprotein A4)
- Arsb (arylsulfatase B)
- Bdh2 (3-hydroxybutyrate dehydrogenase 2)
- Bpgm (bisphosphoglycerate mutase)
- Ccnd1 (cyclin D1)
- Cdc25b (cell division cycle 25B)
- Cdkn1a (cyclin-dependent kinase inhibitor 1A)
- Col1a1 (collagen type I alpha 1 chain)
- Col1a2 (collagen type I alpha 2 chain)
- Crem (cAMP responsive element modulator)
- Cxcl1 (C-X-C motif chemokine ligand 1)
- Cyp26b1 (cytochrome P450, family 26, subfamily b, polypeptide 1)
- Cyp8b1 (cytochrome P450 family 8 subfamily B member 1)
- Ddhd1 (DDHD domain containing 1)
- Dpt (dermatopontin)
- Eif4ebp2 (eukaryotic translation initiation factor 4E binding protein 2)
- Enc1 (ectodermal-neural cortex 1)
- Fer1l5 (fer-1-like family member 5)
- Fhl1 (four and a half LIM domains 1)
- GM14744
- Hbb-b1 (hemoglobin, beta adult major chain)
- Hemgn (hemogen)
- Ier2 (immediate early response 2)
- Igf2bp3 (insulin-like growth factor 2 mRNA binding protein 3)
- Igfbp2 (insulin-like growth factor binding protein 2)
- Krt19 (keratin 19)
- Lepr (leptin receptor)
- LOC100912622
- LOC102554026 (uncharacterized LOC102554026)
- Magt1 (magnesium transporter 1)
- Marveld1 (MARVEL domain containing 1)
- Mkrn1 (makorin ring finger protein 1)
- Nqo1 (NAD(P)H quinone dehydrogenase 1)
- Parp4 (poly (ADP-ribose) polymerase family, member 4)
- Pla2g12a (phospholipase A2, group XIIA)
- Pla2g2a (phospholipase A2 group IIA)
- Ppargc1b (PPARG coactivator 1 beta)
- R3hdm2 (R3H domain containing 2)
- Rhd (Rh blood group, D antigen)
- Rtf1 (Rtf1, Paf1/RNA polymerase II complex component, homolog (S. cerevisiae))
- Slc1a2 (solute carrier family 1 member 2)
- Slc6a6 (solute carrier family 6 member 6)
- Tcf7l2 (transcription factor 7 like 2)
- Tfdp2 (transcription factor Dp-2)
- Tfrc (transferrin receptor)
- Tgfb3 (transforming growth factor, beta 3)
- Thoc2 (THO complex subunit 2)
- Thrsp (thyroid hormone responsive)
- Tlk1 (tousled-like kinase 1)
- Tppp3 (tubulin polymerization-promoting protein family member 3)
- Ube2o (ubiquitin-conjugating enzyme E2O)
- Vim (vimentin)
- Vnn1 (vanin 1)
- Wnt2 (Wnt family member 2)
- Zfp420 (zinc finger protein 420)
